Gene list: Hyperoside
Species: Homo sapiens
Database: Enrichr library LINCS L1000 Chem Pert Consensus Sigs
Set type: genes differentially expressed after treatment with a drug or compound
Resource: https://maayanlab.cloud/sigcom-lincs/#/Download

Up-regulated or higher (247):
XCL1, SERPINB1, PHLDA2, TAOK3, POLG2, XYLT1, NAP1L1, KAT6B, TRIOBP, BCHE, CD46, ARG2, ACTR2, MATN2, HS3ST3A1, TFPI2, DZIP1, WT1, RPL36AL, MLPH, GPRC5C, INSIG1, FOXA2, IL6, PCSK2,
NLGN4X, PTTG1, PLCB4, PHLDA1, SOX13, RGS13, RGS17, SPON2, WFDC1, LGR5, TNNT1, CEACAM6, TOX3, BCL7A, ACADVL, MNAT1, NEDD4, NETO2, ARID1A, GMDS, LAMB3, LAMC2, TRPM4, NPDC1, ESR1,
GZMK, FOXF1, VAMP8, APBA2, AKR7A2, KLK3, SYT17, SERPINB9, DUSP1, CCNB1, PIK3C2B, HAMP, LRRC49, JARID2, TSPAN4, MID1, ADORA2B, FERMT1, FZD10, CRIPT, BIK, TOX, TBX3, KCNN4, FGF14,
EXT1, RNF128, EREG, PPARD, TNFRSF11B, GPM6A, LLGL2, QPCT, NDNF, TSPAN6, LAMB1, MEIS2, MXRA5, CTSB, PLAT, SLC25A14, ASPH, NVL, DUSP5, ITM2A, MMP7, GNA13, RAP1GAP, ROBO1, AXL,
CYP3A5, RNF144A, SIX1, EEF1A2, AREG, FJX1, HMG20B, IFT20, LSM7, ACTG2, C1QA, SLC35G2, CXCL2, SLC12A2, MED21, CSF1R, LITAF, KCTD5, DNAJC12, SEMA3A, FOSB, BPHL, KCNN2, CCL5, TMEM87A,
KRT18, HDAC1, CST1, TSPAN13, DES, SRPX, RGS10, CXCL3, GPX2, PMEPA1, CLEC2B, CD7, EMP2, CD69, GALNT7, REG1B, PDE4D, NR4A1, HOMER2, NDRG1, HDAC9, TGM2, NR4A2, TM9SF3, ALDH1A3,
KDM5D, NID2, TTC19, PAM, EPHB2, PLAU, SRD5A1, RNASET2, IRF8, PAMR1, CTH, PALLD, PEG10, CRKL, BMP5, CITED2, FOXO4, FBLN1, CHGB, KLK2, TFAP2A, PCGF2, CNN1, SEMA4C, NUDT6,
NCOR1, CARD10, UPK1B, PEMT, STUB1, SPRY2, CLEC5A, NBL1, LEFTY1, SMS, SLC3A1, PITPNC1, DENND1B, COG7, ZNF331, TOM1L1, ACOX2, R3HDM2, SGPL1, TLE5, SERPINB2, SHROOM2, CREM, CLEC11A, AGR2,
SPRY1, GNE, RRP12, KYNU, SCNN1A, CDK6, NR2F1, PNKP, FCGBP, SHB, ABCC3, MBTPS2, CCNB2, USP24, XPO7, SERPINB6, EPCAM, RNF167, SLC16A4, TBXA2R, C1QB, WASF1, ACOT9, MMP11, DEGS1,
SLC7A8, HLA-DMB, B9D1, SACM1L, PRKCA, ALOX5AP, INSM1, INSL4, HGF, CXCL9, PTCH1, LYZ, OLFM4, EDEM1, GPRC5A, EHD3, LPXN, NR4A3, DEPTOR, CXCL11, PGAM1, BEX1

Down-regulated or lower (246):
TES, DDX10, EMX2, GSTP1, MOK, CLNS1A, AKR1C3, PSMD14, ADAM8, NINJ2, CD59, FN1, NAMPT, KIF1B, DPYSL3, CREBZF, MYC, SLC26A3, SLC6A8, TXNL4A, FKBP5, MCAM, BACE2, RAB5IF, GPC3,
ANKRD11, EFNB2, ISG15, RCAN2, SLC43A3, RTN3, PNOC, TRIP6, ZEB1, CHI3L1, ALDH1A1, ZNF586, HOPX, PSMD2, PAICS, PAK1, CD52, CD36, ARID5B, PDZK1, FAM111A, CRYAB, E2F2, ELF5, HSPA8,
CYBA, CAMP, FGF13, POSTN, SCGB2A2, KLK7, DDHD2, MCOLN1, KLK5, AHNAK, VPS72, MALL, KLHL21, ANPEP, RFTN1, RBMS1, CKS2, PEA15, AQP1, FABP4, GSTA1, EPPK1, GIMAP6, DBN1, DHCR7,
IARS2, PPIG, TLE1, GOLGA8A, CYBRD1, AKR1C2, AK4, FOLR1, SCGB2A1, TF, DLK1, GASK1B, MFAP5, KCTD12, GNAI1, KRT6A, FBXL12, CHPT1, ARPC5L, THY1, REC8, KCNJ2, SGK1, CCDC69, ZNF281,
UQCRFS1, KPNA3, HAT1, PLCG2, RRAGD, MAFB, TLR4, AKR1C1, TMEM140, VTCN1, THAP12, CAPN3, TYRP1, KRT17, ITPRID2, LTF, HSPA9, NRGN, IMPA2, DSG1, TSNAX, GPR37, CYCS, POLR2I, RGS4,
GNAS, PELI1, DPYSL2, CD19, SPARCL1, CDKN1A, STX3, TSPAN5, CLU, METTL5, TCL1A, LOX, SH3TC1, QDPR, IVNS1ABP, PLBD1, SELENOP, PPIF, RCBTB1, CHL1, IRAK3, SCGB1D2, HOMER3, CXADR, GAB2,
FOXO1, FOXN3, PCK1, PEX11A, PRDX2, PFKM, PRKRA, BHLHE41, NUTF2, NPY1R, GLIPR1, SLC16A1, CA2, NTRK2, CLC, DEFA4, PLXNC1, PIM2, MAP7, PTX3, RYR1, FABP5, KRT5, TACSTD2, FMO1,
TMX4, CASP10, PTGER3, TNFAIP6, ACAT1, MICAL2, ACAA2, HLA-A, RGS5, BPIFA1, SERPINB5, SERPINH1, DOK5, PLEKHB1, PKP1, ATP5MC3, FKBP11, GPI, SLPI, HSDL2, CYP1B1, UGT2A3, MTCH2, KLF13, HSPH1,
MARCKS, GRB10, SRPK2, PI3, IPO13, KRT6B, ITSN1, SERPINA3, HSPA6, HSD17B2, PALMD, CIAO3, CCND2, CCDC86, ABCA8, MBOAT7, NFATC3, PUF60, DCLK1, APOBEC3A, ENPP4, TSPYL5, TPD52L1, OPTN, AZGP1,
IL17RB, BBOX1, GTF3A, CES1, RNASE1, TUBB2A, FGFR3, CHST15, SPINK5, CAB39, LGALS3, KRT14, SERPINA5, DNAJA3, FTH1, MAOB, PEG3, PSIP1, RCBTB2, KRT16, PDZK1IP1
